# HOXA9 OE HUMAN GSE43741 CREEDSID GENE 2856 UP

Organism: Homo sapiens
Source: ChEA3 benchmark signatures
Content: genes that go up after a single transcription factor is knocked out, knocked down or overexpressed (GEO study)

Genes (328):
ADGRL3, ADTRP, AGR2, AIM2, AKAP12, ALDOC, AMY2B, ANGPT1, ANGPTL4, ANK3, ANKRD37, AQP1, ARHGAP30, ARRDC3, ATL1, ATP6V0D2, B2M, B3GNT5, BBS12, BCL2A1, BHLHE40, BNIP3, BST2, CA9, CALHM5,
CALHM6, CAT, CAVIN3, CCDC102B, CCL26, CD59, CD82, CD96, CLDN4, CLK1, CNIH3, CNTN1, COL4A1, COL6A3, COX6C, COX7A2, COX7B, COXFA4, CPE, CRYAB, CSF2, CST1, CST4, CTSO, CUBN,
CXCL8, CYBA, DDIT4, DIAPH2-AS1, DNAH11, DPT, DPYSL3, DSC2, DUSP6, DYNLT3, EDNRA, EGLN3, EML6, EMP1, EMP3, ENO2, ENPP1, EPHA7, ERRFI1, ETV3L, F13A1, FAM133A, FAM13A, FAM162A, FCGR2B,
FILIP1L, FKBP10, FLRT3, FMO3, FN1, FOS, FRMD4B, GATM, GBP2, GCA, GEMIN2, GJA1, GJB2, GMFG, GNRH1, GPR141, GRIK2, GSN, H2AC13, H2AC4, H2BC3, H3C10, H4C3, H4C6, H6PD,
HAS2, HBA1, HLA-E, HLA-L, HMGCS1, HSD17B3, HSPA1B, HSPA6, HSPA7, ICAM1, IFI27, IFIT1, IFITM1, IGFBP3, ITGA10, ITGB3, ITGB8, KDM3A, KDM7A, KIR2DL4, KLHL24, KLHL4, KRTAP5-4, KYNU, LAMB1,
LAMC2, LGALS1, LINC00623, LTBP1, LYZ, MAGEC2, MAGED2, MALAT1, MALL, MAMDC2, MAML3, MAP3K7CL, MAP4K4, MILR1, MIR100, MIR1307, MIR21, MMP13, MT1E, MT1JP, MT1X, MYL6, NALCN, NCKAP1L, NDNF,
NDRG1, NDUFA1, NET1, OAS2, OASL, P4HA1, PAM, PCDH18, PCDH9, PCDHB12, PCDHB9, PDE2A, PDE4B, PDE4D, PDK1, PDK4, PFKFB4, PGK1, PLD1, PLEK, PLTP, PMEPA1, PRSS3, PRSS3P2, PTGFR,
PTGS2, PTN, PTPN22, RASSF4, RCN3, REXO1L1P, RGCC, RGS2, RMRP, RNA28S5, RNF128, RNF181, RNU1-28P, RNU1-3, RNU11, RNU2-1, RNU4-1, RNU4-2, RNU4ATAC, RNU5A-1, RNU5E-1, ROCK1P1, RPL27, RPL39, RPL9,
RPPH1, RPS12, RPS18, RPS27, RPS27A, S100A4, S100A6, SAT1, SCARNA1, SCARNA10, SCARNA12, SCARNA13, SCARNA17, SCARNA22, SCARNA4, SCARNA5, SCARNA6, SCARNA7, SCARNA9, SDC4, SEC61G, SELENOW, SEMA4B, SERPINA1, SERPINE2,
SERPINF1, SF3B6, SLC14A1, SLC1A1, SLC2A14, SLC2A3, SLC40A1, SLFN5, SLITRK6, SMIM5, SNORA10, SNORA14B, SNORA16A, SNORA20, SNORA21, SNORA22, SNORA23, SNORA24, SNORA28, SNORA37, SNORA38B, SNORA3A, SNORA41, SNORA48, SNORA49,
SNORA50A, SNORA52, SNORA54, SNORA57, SNORA5A, SNORA60, SNORA64, SNORA68, SNORA71A, SNORA71C, SNORA71D, SNORA73A, SNORA7B, SNORA80E, SNORD104, SNORD105, SNORD13, SNORD13P3, SNORD14E, SNORD15B, SNORD1C, SNORD32A, SNORD33, SNORD35A, SNORD41,
SNORD45B, SNORD46, SNORD56B, SNORD57, SNORD60, SNORD68, SNORD82, SNORD94, SPANXB1, SPARC, SPOCK3, SPON1, SRGN, ST6GALNAC2, STC1, STK32A, STN1, SULT1B1, SYT1, TAGLN3, TBC1D8B, TBXAS1, TCEAL9, TCN1, TERC,
TGFBI, TGIF2LY, TIE1, TMEM154, TMEM256, TMEM51-AS1, TMEM67, TMPRSS15, TMSB4X, TMSB4XP2, TMSB4XP6, TNC, TNFRSF19, TNFSF10, TNFSF15, TOB2, TRHDE, TSPAN1, TSPO2, TUBA1A, UIMC1, USP17L6P, VTRNA1-1, WFDC3, XIRP2,
ZFAND6, ZNF25, ZNF595
